BRD-A24396574_celastrol_MCF7_24_h_10_um
Homo sapiens, Harmonizome dataset LINCS L1000 CMAP Signatures of Differentially Expressed Genes for Small Molecules

Set type: small molecule perturbation
Association: gene-small molecule associations by differential expression of gene following small molecule perturbation
Measurement: gene expression by L1000 assay

Increased expression (52):
- 1060P11.3
- ADRB2 (adrenoceptor beta 2)
- AKAP12 (A-kinase anchoring protein 12)
- ASAP2 (ArfGAP with SH3 domain, ankyrin repeat and PH domain 2)
- CACNA2D3 (calcium voltage-gated channel auxiliary subunit alpha2delta 3)
- CCND2 (cyclin D2)
- CDC42EP4 (CDC42 effector protein 4)
- CDK12 (cyclin dependent kinase 12)
- CSNK2A2 (casein kinase 2 alpha 2)
- CSRP2 (cysteine and glycine rich protein 2)
- CSTA (cystatin A)
- CX3CR1 (C-X3-C motif chemokine receptor 1)
- DCN (decorin)
- DNAJB1 (DnaJ heat shock protein family (Hsp40) member B1)
- EGR1 (early growth response 1)
- EIF1 (eukaryotic translation initiation factor 1)
- FCER1G (Fc epsilon receptor Ig)
- FCGBP (Fc gamma binding protein)
- FCGR1BP (Fc gamma receptor Ib, pseudogene)
- FOS (Fos proto-oncogene, AP-1 transcription factor subunit)
- FOSB (FosB proto-oncogene, AP-1 transcription factor subunit)
- FOSL1 (FOS like 1, AP-1 transcription factor subunit)
- H2AC8 (H2A clustered histone 8)
- HSPA6 (heat shock protein family A (Hsp70) member 6)
- IER2 (immediate early response 2)
- IER5 (immediate early response 5)
- IGFBP7 (insulin like growth factor binding protein 7)
- ITGA7 (integrin subunit alpha 7)
- JUNB (JunB proto-oncogene, AP-1 transcription factor subunit)
- KLF4 (KLF transcription factor 4)
- KRT17 (keratin 17)
- KRT20 (keratin 20)
- KRT5 (keratin 5)
- KRT6A (keratin 6A)
- KYNU (kynureninase)
- MAST2 (microtubule associated serine/threonine kinase 2)
- MX1 (MX dynamin like GTPase 1)
- NR4A1 (nuclear receptor subfamily 4 group A member 1)
- PCGF2 (polycomb group ring finger 2)
- PILRB (paired immunoglobin like type 2 receptor beta)
- RARRES1 (retinoic acid receptor responder 1)
- RBP1 (retinol binding protein 1)
- RNASET2 (ribonuclease T2)
- ROBO1 (roundabout guidance receptor 1)
- S100A2 (S100 calcium binding protein A2)
- SAT1 (spermidine/spermine N1-acetyltransferase 1)
- SFN (stratifin)
- SULT1A1 (sulfotransferase family 1A member 1)
- TMEM45A (transmembrane protein 45A)
- TSPAN7 (tetraspanin 7)
- TYROBP (transmembrane immune signaling adaptor TYROBP)
- VNN1 (vanin 1)

Decreased expression (16):
- ALCAM (activated leukocyte cell adhesion molecule)
- ATP6V1D (ATPase H+ transporting V1 subunit D)
- CD24 (CD24 molecule)
- CLU (clusterin)
- CYP1B1 (cytochrome P450 family 1 subfamily B member 1)
- ENO1 (enolase 1)
- FABP7 (fatty acid binding protein 7)
- FAM30A (family with sequence similarity 30 member A)
- FAS (Fas cell surface death receptor)
- KLHL21 (kelch like family member 21)
- MAGED1 (MAGE family member D1)
- MOSPD1 (motile sperm domain containing 1)
- NPY1R (neuropeptide Y receptor Y1)
- NRIP1 (nuclear receptor interacting protein 1)
- PTGER3 (prostaglandin E receptor 3)
- SRSF7 (serine and arginine rich splicing factor 7)
